Organism: Homo sapiens
Source: Enrichr library SysMyo Muscle Gene Sets
Set type: genes differentially expressed in disease samples or models against controls
Resource: http://sys-myo.rhcloud.com/

Down-regulated or lower (300):
CLCN4-2, FMOD, SLC40A1, CNOT9, NT5C3A, EMP2, ZRANB3, PRKG2, STARD4, ST6GALNAC6, SAP18, UHRF1, GALNT4, ARPC1A, KRT80, CNNM4, FAM53A, USP48, GDF11, NSDHL, GNL3L, H1-1, NUP107, CENPM, TMED1,
DIAPH3, FKBP5, PHF6, OPA3, PCNP, LGR4, ADAM10, ARHGEF26, ARRB2, GCNT4, P3H2, 1700037H04RIK, H4C2, CENPP, KCNMB1, RAP1GDS1, 2610507B11RIK, COA5, CENPL, H2BC9, GLTP, GPC6, SKP2, SCARB1, CDCA7L,
SPTLC2, PRKX, SYN1, 8030462N17RIK, AP1S2, GABPB2, EDIL3, DSEL, HELLS, CBFB, TMCC1, H4C9, SDCBP, RHEB, PON2, SLC6A15, S1PR1, FZD6, SERTAD2, PAQR4, LPCAT1, LRCH2, ERGIC2, CCNF, RPS6KA3,
CBX6, NXPE3, HIST2H3C2, EEIG2, 2610034B18RIK, KIF26B, FADS1, TMOD3, PGM1, CENPN, SCN5A, AGO1, ZFP512, SLC16A3, ITGA11, ACAP2, LANCL2, WDR46, PLEKHA3, C1QTNF3, H3C10, SLC7A2, MID2, RAD54L, RAVER1,
GLCE, ADD3, CYTH3, MGLL, TPST1, VBP1, ALG6, FRRS1, XPO4, SIAH1B, PRELP, CPOX, JPH1, PEMT, THBS2, H2BC3, ZFP91, H2BP2, NAA50, TMEM134, GM10336, CACNB3, NCAPH, MSN, ATP13A3,
DPAGT1, H4C3, EPN1, PRPS1, XRCC2, TPGS2, TINF2, ZFP367, GTF3C2, GZME, H1-5, SLC43A3, NR1D2, DENND6A, H2BC6, 9430076C15RIK, MAPK11, H2AC11, ZDHHC16, FOXQ1, ST6GAL1, MBOAT1, AKT3, CBR2, CASP2,
FNDC1, GOSR1, LRP8, POLQ, SRPX2, DPP9, MYD88, CCN2, AMMECR1, BC030867, SLC12A7, CREB5, SPCS2, H2AZ1, TSPAN7, TBC1D31, SNX12, CDC42EP3, PLCB4, GM340, CAMKMT, LIMS1, NCAPG2, UGCG, SMOC2,
SC5D, DEFB41, RFWD3, PLSCR2, ADAMTSL3, OAZ2, DPY19L1, DCP2, MTMR6, MCM5, ADIPOR2, GM3642, LY6C1, SAE1, NEMP1, SASS6, SERPINH1, DDAH1, CCND1, GOLM2, CYP51A1, MFAP3L, ABCB7, LRRC58, TMX1,
SRD5A1, CDC25C, ZDHHC2, SH3BGRL2, ATP8B1, MED19, RBL1, NETO2, SLC30A4, 2010107E04RIK, STAU2, RP2H, EPHA3, TNRC6C, CDC6, MAPRE2, ITPRIPL2, MIPOL1, HIPK3, VGLL4, E2F7, SSPN, SLC2A3, GM10343, PRKAR2A,
PIK3CB, PORCN, PXDC1, CDKN2D, STAMBP, NFIB, LMNB1, TIMP3, SNX13, DDX23, GALNT7, CSRP2, PSIP1, EDN1, PRPF4, TAPT1, DHCR24, H1-0, PRDX3, GULP1, ARL15, SYT11, SLC1A3, KCTD9, CTDSPL2,
TCF19, TCP11L1, GABARAPL1, MCAM, CRIM1, BCL2, RASA3, DPF2, LIN9, WWP1, CALU, YES1, LOC100503002, NRM, MAPK1IP1L, CNN1, LARP1B, TAGLN, GM5481, NEK2, DSCC1, PBK, TMEM45A, H2AC4, MACROH2A1,
PRKCI, VRK3, 0610007P14RIK, TRAM1, LFNG, CLOCK, RELL1, RPS24, PLEKHB2, MXD3, CDK19, SREBF2, H2BC14, H4C6, GM7809, SYT12, AQP1, CBX5, ESYT2, GOT1, GXYLT1, BMPR2, PFN2, PRKCA, PTN

Set: MGS288 C2c12 myoblast overexpression miR365 v control GSE26764
Study: GSE26764
